Organism: Homo sapiens
Source: Harmonizome dataset Tahoe Therapeutics Tahoe 100M Perturbation Atlas
Set type: drug perturbation
Association: gene-drug perturbation associations by differential expression of gene following drug perturbation
Measurement: gene expression by RNA-seq

Increased expression (100):
- CYP3A5 (cytochrome P450 family 3 subfamily A member 5)
- LMO7 (LIM domain 7)
- RPL4 (ribosomal protein L4)
- TJP1 (tight junction protein 1)
- MYH14 (myosin heavy chain 14)
- ST3GAL1 (ST3 beta-galactoside alpha-2,3-sialyltransferase 1)
- CCSER1 (coiled-coil serine rich protein 1)
- TNFRSF21 (TNF receptor superfamily member 21)
- CD55 (CD55 molecule (Cromer blood group))
- DSCAM (DS cell adhesion molecule)
- EIF1 (eukaryotic translation initiation factor 1)
- DST (dystonin)
- RBM39 (RNA binding motif protein 39)
- VCL (vinculin)
- BAIAP2L1 (BAR/IMD domain containing adaptor protein 2 like 1)
- ACTN4 (actinin alpha 4)
- SLC45A4 (solute carrier family 45 member 4)
- LAMA4 (laminin subunit alpha 4)
- SMAD3 (SMAD family member 3)
- NFAT5 (nuclear factor of activated T cells 5)
- ERRFI1 (ERBB receptor feedback inhibitor 1)
- EZR (ezrin)
- BCL2L1 (BCL2 like 1)
- AKAP9 (A-kinase anchoring protein 9)
- PARP4 (poly(ADP-ribose) polymerase family member 4)
- CTBP2 (C-terminal binding protein 2)
- KRT20 (keratin 20)
- RPS2 (ribosomal protein S2)
- LPP (LIM domain containing preferred translocation partner in lipoma)
- MYO1E (myosin IE)
- CTNNA1 (catenin alpha 1)
- LOC102724023 (glutamine amidotransferase class 1 domain containing 3B)
- ETV6 (ETS variant transcription factor 6)
- NTN4 (netrin 4)
- MACF1 (microtubule actin crosslinking factor 1)
- HSP90B1 (heat shock protein 90 beta family member 1)
- TRAPPC9 (trafficking protein particle complex subunit 9)
- ZBTB20 (zinc finger and BTB domain containing 20)
- EXT1 (exostosin glycosyltransferase 1)
- PITPNC1 (phosphatidylinositol transfer protein cytoplasmic 1)
- POF1B (POF1B actin binding protein)
- PATJ (PATJ crumbs cell polarity complex component)
- SRRM2 (serine/arginine repetitive matrix 2)
- ASPH (aspartate beta-hydroxylase)
- FLNB (filamin B)
- GCNT3 (glucosaminyl (N-acetyl) transferase 3, mucin type)
- ARHGAP32 (Rho GTPase activating protein 32)
- PTPRK (protein tyrosine phosphatase receptor type K)
- PLAUR (plasminogen activator, urokinase receptor)
- EPS8 (EGFR pathway substrate 8, signaling adaptor)
- AREG (amphiregulin)
- ATP1B1 (ATPase Na+/K+ transporting subunit beta 1)
- ABTB2 (ankyrin repeat and BTB domain containing 2)
- B4GALT5 (beta-1,4-galactosyltransferase 5)
- MYO6 (myosin VI)
- EGR1 (early growth response 1)
- GOLGB1 (golgin B1)
- RAB7A (RAB7A, member RAS oncogene family)
- HDLBP (high density lipoprotein binding protein)
- KRT18 (keratin 18)
- GAREM1 (GRB2 associated regulator of MAPK1 subtype 1)
- LIMA1 (LIM domain and actin binding 1)
- GCC2 (GRIP and coiled-coil domain containing 2)
- STK24 (serine/threonine kinase 24)
- ASAP2 (ArfGAP with SH3 domain, ankyrin repeat and PH domain 2)
- PDE4D (phosphodiesterase 4D)
- RPS6 (ribosomal protein S6)
- IGF2BP2 (insulin like growth factor 2 mRNA binding protein 2)
- JUN (Jun proto-oncogene, AP-1 transcription factor subunit)
- AGAP1 (ArfGAP with GTPase domain, ankyrin repeat and PH domain 1)
- SLC38A1 (solute carrier family 38 member 1)
- WWC1 (WW and C2 domain containing 1)
- TMC5 (transmembrane channel like 5)
- WNT2B (Wnt family member 2B)
- HKDC1 (hexokinase domain containing 1)
- MAML3 (mastermind like transcriptional coactivator 3)
- NAALADL2 (N-acetylated alpha-linked acidic dipeptidase like 2)
- RNF213 (ring finger protein 213)
- DSPP (dentin sialophosphoprotein)
- TMTC2 (transmembrane O-mannosyltransferase targeting cadherins 2)
- EIF4G3 (eukaryotic translation initiation factor 4 gamma 3)
- EXOC4 (exocyst complex component 4)
- SGMS2 (sphingomyelin synthase 2)
- ZSWIM6 (zinc finger SWIM-type containing 6)
- NCEH1 (neutral cholesterol ester hydrolase 1)
- PRRC2C (proline rich coiled-coil 2C)
- PDIA4 (protein disulfide isomerase family A member 4)
- ANKRD11 (ankyrin repeat domain 11)
- RPS12 (ribosomal protein S12)
- N4BP2L2 (NEDD4 binding protein 2 like 2)
- NPC1 (NPC intracellular cholesterol transporter 1)
- SEPTIN9 (septin 9)
- CAPN8 (calpain 8)
- ST14 (ST14 transmembrane serine protease matriptase)
- ABCC3 (ATP binding cassette subfamily C member 3)
- PLEC (plectin)
- IMMP2L (inner mitochondrial membrane peptidase subunit 2)
- ROCK2 (Rho associated coiled-coil containing protein kinase 2)
- SPRED2 (sprouty related EVH1 domain containing 2)
- MYOF (myoferlin)

Decreased expression (100):
- NDRG1 (N-myc downstream regulated 1)
- GAPDH (glyceraldehyde-3-phosphate dehydrogenase)
- POTEF (POTE ankyrin domain family member F)
- FTL (ferritin light chain)
- LDHA (lactate dehydrogenase A)
- HMGA1 (high mobility group AT-hook 1)
- PDIA3 (protein disulfide isomerase family A member 3)
- HSPA5 (heat shock protein family A (Hsp70) member 5)
- FAM13A (family with sequence similarity 13 member A)
- USP3 (ubiquitin specific peptidase 3)
- P4HA1 (prolyl 4-hydroxylase subunit alpha 1)
- RPL21 (ribosomal protein L21)
- ARF4 (ARF GTPase 4)
- TOP2A (DNA topoisomerase II alpha)
- EEF1G (eukaryotic translation elongation factor 1 gamma)
- TSC22D2 (TSC22 domain family member 2)
- HNRNPA2B1 (heterogeneous nuclear ribonucleoprotein A2/B1)
- TMSB10 (thymosin beta 10)
- NUP58 (nucleoporin 58)
- P4HB (prolyl 4-hydroxylase subunit beta)
- RNF145 (ring finger protein 145)
- BIRC6 (baculoviral IAP repeat containing 6)
- GOLGA4 (golgin A4)
- VEGFA (vascular endothelial growth factor A)
- TRA2A (transformer 2 alpha homolog)
- NUCKS1 (nuclear casein kinase and cyclin dependent kinase substrate 1)
- DSTN (destrin, actin depolymerizing factor)
- SINHCAF (SIN3-HDAC complex associated factor)
- LOC112694756 (uncharaterized LOC112694756)
- YBX1 (Y-box binding protein 1)
- PPDPF (pancreatic progenitor cell differentiation and proliferation factor)
- ZFP36 (ZFP36 zinc finger CCCH-type)
- HSP90AA1 (heat shock protein 90 alpha family class A member 1)
- LNX2 (ligand of numb-protein X 2)
- SCD (stearoyl-CoA desaturase)
- RPS11 (ribosomal protein S11)
- LYZ (lysozyme)
- LCORL (ligand dependent nuclear receptor corepressor like)
- CYP51A1 (cytochrome P450 family 51 subfamily A member 1)
- ZDHHC20 (zDHHC palmitoyltransferase 20)
- CD46 (CD46 molecule)
- SRSF3 (serine and arginine rich splicing factor 3)
- HELZ (helicase with zinc finger)
- NAMPT (nicotinamide phosphoribosyltransferase)
- KDM3A (lysine demethylase 3A)
- UBE2K (ubiquitin conjugating enzyme E2 K)
- EEF2 (eukaryotic translation elongation factor 2)
- ZFR (zinc finger RNA binding protein)
- MGAT5 (alpha-1,6-mannosylglycoprotein 6-beta-N-acetylglucosaminyltransferase)
- PAN3 (poly(A) specific ribonuclease subunit PAN3)
- UBE2R2 (ubiquitin conjugating enzyme E2 R2)
- ANLN (anillin, actin binding protein)
- ZFAND3 (zinc finger AN1-type containing 3)
- WDR45B (WD repeat domain 45B)
- TMEM165 (transmembrane protein 165)
- HMGB1 (high mobility group box 1)
- SERPINA1 (serpin family A member 1)
- FTH1 (ferritin heavy chain 1)
- PKM (pyruvate kinase M1/2)
- RAD21 (RAD21 cohesin complex component)
- EIF4G2 (eukaryotic translation initiation factor 4 gamma 2)
- GPBP1L1 (GC-rich promoter binding protein 1 like 1)
- PCBP2 (poly(rC) binding protein 2)
- ITGB1 (integrin subunit beta 1)
- H1-0 (H1.0 linker histone)
- PREPL (prolyl endopeptidase like)
- TMBIM6 (transmembrane BAX inhibitor motif containing 6)
- UBR5 (ubiquitin protein ligase E3 component n-recognin 5)
- MORF4L2 (mortality factor 4 like 2)
- YAP1 (Yes1 associated transcriptional regulator)
- SMC4 (structural maintenance of chromosomes 4)
- PARD6B (par-6 family cell polarity regulator beta)
- CNOT1 (CCR4-NOT transcription complex subunit 1)
- YWHAZ (tyrosine 3-monooxygenase/tryptophan 5-monooxygenase activation protein zeta)
- TSPAN3 (tetraspanin 3)
- DERL1 (derlin 1)
- PTEN (phosphatase and tensin homolog)
- HBP1 (HMG-box transcription factor 1)
- RBPJ (recombination signal binding protein for immunoglobulin kappa J region)
- MAP1LC3B (microtubule associated protein 1 light chain 3 beta)
- PRKDC (protein kinase, DNA-activated, catalytic subunit)
- BRD2 (bromodomain containing 2)
- TEAD1 (TEA domain transcription factor 1)
- RPS23 (ribosomal protein S23)
- HSPA9 (heat shock protein family A (Hsp70) member 9)
- BRWD3 (bromodomain and WD repeat domain containing 3)
- PGK1 (phosphoglycerate kinase 1)
- SUZ12 (SUZ12 polycomb repressive complex 2 subunit)
- RHOA (ras homolog family member A)
- ESRP1 (epithelial splicing regulatory protein 1)
- RPL27A (ribosomal protein L27a)
- RALGPS2 (Ral GEF with PH domain and SH3 binding motif 2)
- LPIN2 (lipin 2)
- CCNI (cyclin I)
- HOXB3 (homeobox B3)
- ADAM17 (ADAM metallopeptidase domain 17)
- POLR2A (RNA polymerase II subunit A)
- ARL5B (ARF like GTPase 5B)
- PFKP (phosphofructokinase, platelet)
- ACACA (acetyl-CoA carboxylase alpha)

Set: Nafamostat (mesylate)_HT-29
Nafamostat (mesylate) perturbation in HT-29 cell line (Tahoe Therapeutics)
